# CPC001 HA1E 6H-nnc 05-2090 hydrochloride-10.0

Organism: Homo sapiens
Source: Enrichr library LINCS L1000 Chem Pert
Set type: genes differentially expressed after treatment with a drug or compound
Resource: https://clue.io/

Up-regulated or higher (71):
ACTL7A, ADCY9, AJAP1, ALG12, ALOX5AP, ANAPC5, ANKRD12, ARMC8, ATP2A3, ATP6V0E1, BAG5, BAX, BMP3, BRCA2, C6orf62, CACNA1D, CAPN1, CAPN10, CASKIN2, CD81, CDC45, CLASP2, CLN3, COPS8, COX7A2,
COX7B, DENR, DHX9, DPT, DRD1, DSG2, DYNC1LI2, ECD, ELP4, EP300, EPRS1, ETFDH, FRS2, GAR1, GPD2, GRM4, HNRNPD, HS2ST1, IGFBP1, IGHM, INVS, KDSR, LDB1, NAXD, NOLC1,
NOTCH1, NRF1, NTRK2, OXA1L, PLXNA1, PNLIPRP2, PPP1CA, PTK2B, RARB, RNF34, SHC1, SIKE1, SMC1A, SNCA, TBC1D1, ZSCAN32, ZSWIM1, ZWILCH, ZWINT, ZXDB, ZXDC

Down-regulated or lower (63):
- AKR1B1 (aldo-keto reductase family 1 member B)
- ALDH6A1 (aldehyde dehydrogenase 6 family member A1)
- ANXA11 (annexin A11)
- AOX1 (aldehyde oxidase 1)
- APBB2 (amyloid beta precursor protein binding family B member 2)
- ARHGAP25 (Rho GTPase activating protein 25)
- ARID5B (AT-rich interaction domain 5B)
- ASIC2 (acid sensing ion channel subunit 2)
- ATP2B2 (ATPase plasma membrane Ca2+ transporting 2)
- ATXN10 (ataxin 10)
- B4GALT4 (beta-1,4-galactosyltransferase 4)
- BAP1 (BRCA1 associated deubiquitinase 1)
- BCL7A (BAF chromatin remodeling complex subunit BCL7A)
- BCLAF1 (BCL2 associated transcription factor 1)
- BIRC7 (baculoviral IAP repeat containing 7)
- BRD7 (bromodomain containing 7)
- BTN2A2 (butyrophilin subfamily 2 member A2)
- C11orf71 (chromosome 11 open reading frame 71)
- CAMK1G (calcium/calmodulin dependent protein kinase IG)
- CARMIL1 (capping protein regulator and myosin 1 linker 1)
- CCDC59 (coiled-coil domain containing 59)
- CDC40 (cell division cycle 40)
- CDK7 (cyclin dependent kinase 7)
- CEACAM5 (CEA cell adhesion molecule 5)
- CHD7 (chromodomain helicase DNA binding protein 7)
- CLDN7 (claudin 7)
- CTBP2 (C-terminal binding protein 2)
- CUL4B (cullin 4B)
- CUL5 (cullin 5)
- CYP4A11 (cytochrome P450 family 4 subfamily A member 11)
- DCUN1D4 (defective in cullin neddylation 1 domain containing 4)
- DRAM1 (DNA damage regulated autophagy modulator 1)
- DTNA (dystrobrevin alpha)
- EIF2S2 (eukaryotic translation initiation factor 2 subunit beta)
- FGF5 (fibroblast growth factor 5)
- FSD1 (fibronectin type III and SPRY domain containing 1)
- GOSR1 (golgi SNAP receptor complex member 1)
- GTSE1 (G2 and S-phase expressed 1)
- HAVCR1 (hepatitis A virus cellular receptor 1)
- HDGFL3 (HDGF like 3)
- HKDC1 (hexokinase domain containing 1)
- HLA-DMA (major histocompatibility complex, class II, DM alpha)
- HOMER2 (homer scaffold protein 2)
- ITGB3BP (integrin subunit beta 3 binding protein)
- LDLRAD4 (low density lipoprotein receptor class A domain containing 4)
- LINC01565 (long independently transcribed non-coding RNA 1565)
- NOP14-AS1 (NOP14 antisense RNA 1)
- NPM1 (nucleophosmin 1)
- NPM3 (nucleophosmin/nucleoplasmin 3)
- PRCP (prolylcarboxypeptidase)
- PTPN1 (protein tyrosine phosphatase non-receptor type 1)
- REX1BD (required for excision 1-B domain containing)
- RGS2 (regulator of G protein signaling 2)
- SH3BP5 (SH3 domain binding protein 5)
- SINHCAF (SIN3-HDAC complex associated factor)
- SMNDC1 (survival motor neuron domain containing 1)
- SYK (spleen associated tyrosine kinase)
- TAFAZZIN (tafazzin, phospholipid-lysophospholipid transacylase)
- TCERG1 (transcription elongation regulator 1)
- TSKU (tsukushi, small leucine rich proteoglycan)
- URI1 (URI1 prefoldin like chaperone)
- VPS26C (VPS26 endosomal protein sorting factor C)
- XBP1 (X-box binding protein 1)
